esophagus squamous cell carcinoma DOID-3748 human GSE63941 sample 658
Homo sapiens, Enrichr library Disease Perturbations from GEO

Study: GSE63941
Set type: genes differentially expressed in disease samples or models against controls
Resource: http://www.ncbi.nlm.nih.gov/geo/

Up-regulated or higher (192):
HSPB1 RPL23 RCC2 NDUFB5 SLC25A5 PCLAF NIPSNAP2 HLA-B UGT1A10 PTTG1 RPL13AP6 RPL41 FBL MT-ND4 TACSTD2 CHCHD2 SFN DSP NACA RPS29 YWHAE SLC7A5 RACK1 UGT1A4 DDIT4
GAPDH H2AZ1 S100A11 RPS5 NPM1 RPL18 KRT5 PPP1CA SNRPB RPS2 TSPAN13 GMNN RPLP0 ASS1 MRPL3 ESRP1 RPS16 RPS7 RPL27 DEK CYC1 RPS20 RPS17 EEF1A1P9 MRPL47
EEF1A1 SNRPG RFC4 ZNG1A RPS24 RPL30 RPS4X RPL22 S100A10 ARPC3 BANF1 PSAT1 MRPS17 AKR1B10 KRT6C PPP1CB ACTB EPCAM LCN2 CKS1B PDCD10 FXYD3 SNRPD2 EEF1G RPL8
RPL24 RPL39 RPL29 ANXA8 LTAP1 LDHB TPRG1 MTHFD2 GSTP1 CDH1 EIF3H MAL2 RPS14P3 RPL26 RPL12 KRT6A RPL4 RPL34 RPL18AP3 SNHG1 TRMT112 RPS18 RPL35A UCA1 RPSA
RPL7A RPS3 LAPTM4B HSPE1 RPS3A MT-ND3 HNRNPA1P10 RPL31 AP2M1 CCT2 RPL13 ENO1 RPL32 SLPI MT-CO2 PRDX1 RPS15 RPL23A AMIGO2 H3-3B PFN1 F11R HNRNPH1 EIF2A DSG2
HSP90AB1 RPL11 RSL24D1 MT-ATP6 YBX1 RPL36A TXNIP RPS11 TRMT5 CYCS MRPS30 RPL9 RPL13A RPLP0P6 DCAF6 RPL35 RPL6 EIF3E MAGEA6 CSTA UQCRH MYC CCT6A KRT18 NDUFB9
CALB1 PCNA TUBB PHB2 KARS1 MAGEA3 MT-ND2 LOC100505937 ANP32B GGCT H1-0 S100A2 RPS27A ALDH3A1 HMGN2 PPP1CC PLAC8 HSPD1 CD24 PKM S100P MIF RPS13 ZFAS1 PTPRZ1
RPS21 SPINT2 RPL5 PPT1 CFL1 UBC RPS27 SF3B6 RPL38 MT-CO1 CKS2 RPA3 HACD3 PPIA HSP90AA1 SINHCAF RPL28

Down-regulated or lower (407):
ACKR3, ACO1, ACTG1, ACTR10, ACTR3, ACVR1, ADAM9, ADAMTS1, ADAMTS5, ADD3, ADH5, ADI1, ADM, AIDA, AK3, AKR1B1, ALDH1A1, ALDH2, ANGPTL2, ANTXR1, ANXA5, AP3S1, ARF4, ARFGAP3, ARL6IP5,
ARLN, ARMCX1, ARMCX2, ARMCX3, ARMCX6, ARPC1B, ASAH1, ASPH, ATP5F1E, ATP6AP2, ATP6V1E1, BASP1, BDKRB1, BDNF, BEX3, BNIP3L, BTBD1, C12orf75, C1R, C1S, CALD1, CAP1, CAPN2, CAPZA2, CAV1,
CCDC80, CCL11, CCL2, CCN1, CCN2, CCND1, CCNG1, CD302, CD59, CD63, CD81, CD99, CDC50A, CDIPT, CDK2AP1, CDR2, CEMIP, CFHR1, CKAP4, CLDN11, CLEC2B, COL1A1, COL1A2, COL3A1, COL4A1,
COL5A2, COL6A3, CREG1, CRIM1, CSDE1, CSGALNACT2, CSRP2, CTHRC1, CTR9, CTSB, CTSC, CTSK, CTSL, CUTA, CXCL6, CYB5R3, CYBRD1, CYP1B1, DAB2, DAD1, DCN, DDR2, DDX5, DECR1, DEGS1,
DKK3, DPP4, DPYSL2, DSTN, DYNC1I2, DYNLT1, DYNLT3, EDNRB, EEF1B2, EFEMP1, EFEMP2, EID1, ELL2, EPAS1, EPS8, EXT1, F3, FAM114A1, FAM8A1, FAP, FAT1, FBLN5, FBN1, FBN2, FERMT2,
FGF7, FGL2, FHL1, FHL2, FILIP1L, FLRT2, FN1, FOXF1, FRMD6, FST, FSTL1, FTH1, FTL, FZD7, GABARAP, GABARAPL1, GABARAPL3, GASK1B, GBE1, GBP3, GCLM, GLRX, GNG11, GPNMB, GPX1,
GPX8, GREM1, GSTO1, GTF2IP1, HADHB, HEBP1, HEG1, HEXB, HIF1A, HTRA1, ID2, ID3, IFITM2, IGFBP3, IGFBP5, IGFBP6, IGFBP7, IL1R1, IL33, IL6ST, ISCU, ISOC1, ITGAE, ITGAV, ITGB1,
ITM2B, KCTD12, KDELR2, KDELR3, LAMB1, LAMC1, LAMP1, LAMP2, LAPTM4A, LASP1, LBH, LGALS1, LHFPL6, LOC100505584, LOX, LPAR1, LTBP2, LUM, LUZP6, LXN, MAGED1, MALAT1, MAN1A1, MAP4K3, MFSD1,
MGST1, MICU2, MMADHC, MMP1, MMP2, MMP3, MORF4, MRFAP1, MSN, MT1E, MT1H, MT1HL1, MT1X, MT2A, MTCH1, MXRA7, MYH10, MYL12A, MYL6, MYLK, NABP1, NARS1, NBPF11, NBPF15, NBPF9,
NCKAP1, NCOA4, NDN, NDUFS5, NEK7, NEXN, NID2, NNMT, NORAD, NPC2, NPTN, NQO1, NR2F1, OLFML3, OPTN, OST4, OSTC, PALLD, PALM2AKAP2, PAM, PAMR1, PAPSS2, PCDH18, PCYOX1, PDGFRA,
PEA15, PEBP1, PFDN5, PGAM1, PGRMC2, PLAT, PLOD2, PLPP1, PLPP3, PLSCR4, PMP22, POLR2L, POSTN, PPIB, PPIC, PPP1R3C, PRDX4, PRDX6, PRKAR2B, PRNP, PRRG1, PRSS23, PSD3, PTN, PTP4A2,
PTPRK, PTTG1IP, PTX3, PXDN, RAB13, RAI14, RARRES2, RASSF2, RBMS1, RBPJ, RCAN2, RCN1, RCN2, RDH10, RFTN1, RGS2, RHOBTB3, RND3, RNF11, ROBO1, RPS26, RPS27L, RPS4Y1, RRAGA, RSPO3,
RTN4, S100A4, S100A6, SARAF, SBDS, SCARB2, SCP2, SDCBP, SEC23A, SEC31A, SELENOF, SELENOP, SELENOS, SERF2, SERINC1, SERPINE2, SGK1, SH3BGRL, SHC1, SKP1, SLC16A4, SLC2A10, SLC38A2, SLC7A11, SMPDL3A,
SMURF2, SNAI2, SNX18, SNX3, SPARC, SPCS1, SPOCK1, SPON2, SQOR, SRP14, SRPX, SST, STAM, STAT1, STC2, STOM, SULF1, SUMF1, SUMO2, SYNC, TALDO1, TAX1BP3, TCEAL4, TCEAL9, TCF21,
TFPI, TFPI2, TGFB1I1, TGFBI, TGFBR2, THBS1, THBS2, THY1, TIMP1, TIMP2, TM2D2, TMBIM4, TMEM14C, TMEM176A, TMEM200A, TMEM263, TMEM45A, TMEM47, TMEM98, TMSB10, TMSB4X, TMTC1, TNFAIP6, TNFRSF11B, TNS3,
TPM1, TPM2, TPST1, TRAM1, TRIM22, TRPA1, TUBA1A, TUBB2A, TUBB6, TWSG1, TXNDC15, TXNDC5, TXNRD1, UBE2Q2, UBQLN2, UCHL1, UGDH, UQCRQ, VAMP7, VCAM1, VCAN, VCL, VEGFC, VGLL3, VIM,
WNT5A, YIPF5, YWHAB, YWHAQ, ZFPM2, ZMAT3, ZMPSTE24
